# NAXE

Organism: Homo sapiens
Source: CM4AI KOLF21J CRISPRi Gene Perturbation Atlas, Harmonizome

Up-regulated genes (212):
ABCA6, ADSS2, AFG1L, ALOX15B, AMER3, ANKRD2, ANXA8, APOD, ARAF, ARGFX, ASIC3, ASPA, BHLHA9, BRDT, BSX, BTK, C10orf90, C1GALT1C1L, C5orf58, C6orf58, C8G, CARMIL1, CATSPER3, CBY2, CCDC27,
CCL5, CD44, CD5, CD69, CEP295NL, CEPT1, CFHR1, CFI, CHRNB3, CIMIP2A, CIMIP3, COPB2, CPO, CPSF7, CR2, CSNK2A2IP, CSTL1, CYP2A6, DEFB108B, DERPC, DISP1, DLG2, DMRT2, DNAH8, DPYSL4,
DRC1, DRC11L, DRD1, DRD2, EDEM1, EIF3CL, EIF5AL1, ERMN, ETV3L, EXOC1, EXOC3L4, EZHIP, FAM151A, FAM161B, FAM186A, FUT4, FXYD2, GCSAM, GDF6, GFAP, GFI1, GFRA4, GIMAP4, GLMP, GLT1D1,
GOLGA8S, GP1BB, GPBAR1, GPN3, GPR20, GPR75, H2AC1, H2BC12L, H3C13, HAO2, HBG2, HLA-DQA1, HORMAD2, IDI2, IFI44L, IFTAP, IL1RN, IMPG2, INSRR, ITSN2, IZUMO3, KCNA1, KCNA2, KCNH6, KRT15,
LEKR1, LGI1, LHX3, LOC124900192, LPO, LRG1, LRRC32, LRRC46, LRRTM1, LTB4R2, LY6K, MAG, MAGEA9, METTL2B, MFNG, MGAM2, MS4A6E, MSGN1, MT1G, MTTP, MYL7, NAA11, NFILZ, NHSL3, NUTM2A,
OAZ3, OIT3, OR52N2, OR6J1, OSBPL6, OTOP3, P2RX3, PAEP, PASD1, PCDHA2, PCDHGA4, PDE2A, PDE6C, PELI2, PGA3, PHRF1, PIK3R6, PLA1A, PLA2G4D, PLVAP, PNMA5, PON1, POTEI, PPP1R3G, PPP1R7,
PRP4K, PSG6, RBP4, RHEX, RLN3, RTL9, RUNX3, S100A2, SCIN, SCML4, SCN2B, SEPTIN2, SERPINA6, SLC22A10, SLC22A7, SLC35E4, SLC45A2, SLC71A1, SLC7A4, SMIM22, SPAG7, SPI1, SPMIP1, SPMIP8, SPNS3,
SRD5A2, SRPK3, STARD3NL, STING1, STYXL2, SYT5, TBX18, TEX19, TEX26, TF, TGM6, TLE7, TM9SF3, TMEM176A, TMEM255A, TMEM71, TMPRSS13, TMPRSS15, TPPP2, TPSB2, TRIM74, TRPV5, TSPAN1, TUBB8, TWIST1,
UCP1, UNC13C, UNC13D, UTP23, UTS2R, XAF1, ZBTB4, ZC2HC1B, ZC3H12D, ZDHHC5, ZNF584, ZNF768
